Organism: Homo sapiens
Source: Harmonizome dataset LINCS L1000 CMAP CRISPR Knockout Consensus Signatures
Set type: gene perturbation
Association: gene-gene associations by differential expression of gene A following perturbation of gene B
Measurement: gene expression by L1000 assay

Increased expression (249):
XIC, CD9, MAP7, CXCR4, DENND2D, SCAND1, TPSAB1, LGR5, SLC26A2, RRS1, KCTD5, GNA11, CXCL13, LAMB1, ACSM3, MYLIP, NEAT1, TEX10, COL4A5, CEMIP2, MBOAT7, ODC1, FN1, MMP1, DNAJB2,
SPRED2, NOTCH2, TGFB1I1, NOTCH2NLA, CTBP2, PHACTR2, FNDC3B, PHLDA2, ENTPD4, STAG2, CST7, ADAMTS1, PTPRE, KRAS, SERINC5, FASN, GRN, REG1A, IRS2, LEF1, PKD2, CDH17, IGF2R, TNFRSF10B, CDH2,
SYNE1, KRT18, LRP4, NPY, REG3A, SLC20A1, CD3D, CD4, ADGRA3, DDX3X, RABEP2, AKAP9, CXCL2, SMTN, VEGFA, MICAL2, XPNPEP1, AGR2, TBC1D8, PRAME, HSPA1A, COL9A3, QPCT, ERBB2, PRSS3,
CTSA, PPP1R15A, ABHD2, LAMP1, ACADVL, DAB2, OFD1, PTPRK, SQSTM1, MITF, MBNL2, SMC1A, SLC5A6, DCT, CTSB, PLA1A, PDZRN3, MOK, ARHGAP17, ABCA1, S100A11, TSPYL4, MXRA7, MATN2, TBC1D4,
NDRG1, DMXL2, NAV2, KLHL21, ABCF1, HEPH, H2BC12, DACH1, TCEAL9, GPM6B, KLC1, ZZEF1, SYBU, AMOTL2, NEDD9, TARP, NCOA1, CDIPT, LPIN1, STK39, PTCH1, PRKCA, TSPAN12, CHP1, LAMB2,
MYOF, FAM50A, PXDC1, CST3, DSP, ANKRD10, SPRY2, TPM2, PPM1B, IGFBP2, ROCK2, CTSZ, CYFIP1, RANBP2, TJP2, UBE2S, ATP6V1B2, RRN3, IL7R, PYGB, SPOCK1, VPS13C, BCLAF1, ANKRD11, GPNMB,
ATP9A, PECR, PMM2, GSPT1, CRY1, PLEKHB2, ECM1, YBX3, KIF5B, PALLD, JUNB, FNBP1L, MEIS1, SLC18A1, TUBA1A, FARP1, IGFBP6, PCCA, SIDT2, REG1B, TBC1D16, PLCB3, ST3GAL5, SEC31A, PFKFB3,
PRUNE2, BASP1, SIK1, NETO2, TBX2, TACC2, ZMIZ1, MPP1, FZD2, TSPO, MICAL1, UBE3C, LTBP1, BTG1, TENT5A, EIF5A, TMEM164, MTCL1, HMGB3, DNM1L, OGA, TYR, SLC27A2, TSC22D1, PTPRCAP,
MZF1, CXCL3, PGGHG, MMP12, MYO6, PER1, NUSAP1, DDAH1, GLA, FAM168B, TNKS, WIPI2, CUX1, EGR1, MYO5C, DUSP4, USP48, PTPRD, GBE1, COBL, HTRA1, BAZ2B, TOP2B, NCKAP1, CAPG,
IGSF3, PLCB4, GABARAPL1, FOXJ3, HDLBP, NUPR1, PITRM1, TSEN34, HIVEP1, TNFAIP3, LGALS3, GMPR, PMP22, MVP, ARHGEF10, TLE1, CPNE1, PMEL, NPC2, KRT20, REV3L, CCL18, MYC, LDOC1

Decreased expression (249):
HACD3, HBB, FABP4, CLEC2B, CRABP1, ARID4A, CPE, TNFSF10, CXCL12, OLFM1, PTGIS, MDK, CEACAM6, S100A8, KYNU, CRABP2, RGCC, CD40, NPTX2, ANOS1, RPS4Y1, G0S2, ALDH3B2, ASS1, CP,
FRZB, HNMT, LTF, CEP15, KDM5D, CFI, CLDN10, EIF1AY, SKAP2, ORC1, PAK1, F3, EEF1A2, LY96, ACKR3, S100A9, C7, TIMM9, PBX1, LGALS13, EVI2A, CDC42, RARRES2, C3, PCNA,
ARHGEF3, NFATC3, TMT1A, SSBP2, PRKAR2B, KRT19, POLE2, ITGAE, EPHX1, FEZ1, AK4, COLEC12, S100P, CALB2, KRT23, CPB1, PDE4B, DENND1B, LPAR6, FASTKD3, NMU, GIMAP6, LINC00623, ADH1B, HLA-DOB,
SKIC8, GALNT12, TCEAL2, TPBG, CFH, DNAJA3, DDX3Y, MB, PRKCB, GEMIN2, CD38, PXMP2, THBS2, GMFG, CTSS, DEFA4, CCL2, SLPI, SNX10, IFI16, ZNF232, CD48, MSMO1, BMP4, CHST15,
DEFB1, SERPINA3, PEA15, CCT5, NLGN4X, SLCO3A1, BEX1, NTAQ1, CD53, RSAD2, ARNT2, ISYNA1, PSMA2, TFAP2C, SCGB1D2, ADRA2A, NUDT21, MMP10, ALB, GTF3A, ADAT1, CAMK2N1, GABRE, ALG5, DAXX,
MEST, COX7B, ALG8, CRK, FLRT2, FADD, WSB1, DCN, OLFML3, IGF1, ITM2A, ENPP4, TMEM70, DHRS3, DCAF10, CHEK2, PSMA7, OPHN1, PLGRKT, PRDX2, CASP10, RGS10, ZNHIT3, MFAP5, SCD5,
RBM34, MYL9, NDUFB5, NQO1, PEG3, COL8A1, CHRDL1, NELL2, RDX, GAL, SP140L, CLIC5, S100A12, TAGLN2, SLC12A8, VSNL1, FGF13, RPA3, CMAHP, PITX1, CCK, AKR1B10, CD52, FZD1, MRPS28,
PLAAT4, NQO2, PRIM2, ALDH1A3, ATAD2, SST, KRT17, MAN2A1, LYVE1, AKR1C3, SCGB2A2, BRINP1, MUC16, EMCN, NDUFB6, CADPS2, CYP1B1, RTN1, METRN, NDUFV2, TBC1D31, CCL8, NTS, SUB1, ANXA1,
ST6GALNAC5, NHERF1, PRIM1, ABCB6, SLC16A2, TMEM126B, LY86, TRIM36, PTPRN2, CNN2, LMO3, LY6H, MRPS33, SOX11, RIDA, NFU1, NUP37, PDZD2, IFI44, CEACAM5, ARHGAP15, AKR1C2, GABRP, IRAK3, PSMA1,
SORD, SULF1, ITPR1, PRDX4, OSMR, PSMB4, KCTD12, REEP1, GRP, NDUFB1, POLR2I, NTRK2, AQP1, PPP1R17, FXYD3, RAD54B, YWHAB, RNASE1, ZHX2, GNPAT, IL15, ARPC5, TMPRSS4, AURKB

Set: MUC1
mucin 1, cell surface associated. This gene encodes a membrane-bound protein that is a member of the mucin family. Mucins are O-glycosylated proteins that play an essential role in forming protective mucous barriers on epithelial surfaces. These proteins also play a role in intracellular signaling. This protein is expressed on the apical surface of epithelial cells that line the mucosal surfaces of many different tissues including lung, breast stomach and pancreas. This protein is proteolytically cleaved into alpha and beta subunits that form a heterodimeric complex. The N-terminal alpha subunit functions in cell-adhesion and the C-terminal beta subunit is involved in cell signaling. Overexpression, aberrant intracellular localization, and changes in glycosylation of this protein have been associated with carcinomas. This gene is known to contain a highly polymorphic variable number tandem repeats (VNTR) domain. Alternate splicing results in multiple transcript variants.[provided by RefSeq, Feb 2011] (NCBI Entrez Gene Database, 4582)
Link: https://ncbi.nlm.nih.gov/gene/4582
